Lidocaine (hydrochloride)_A549
Homo sapiens, Harmonizome dataset Tahoe Therapeutics Tahoe 100M Perturbation Atlas

Lidocaine (hydrochloride) perturbation in A549 cell line (Tahoe Therapeutics)

Set type: drug perturbation
Association: gene-drug perturbation associations by differential expression of gene following drug perturbation
Measurement: gene expression by RNA-seq

Increased expression (100):
- STC1 (stanniocalcin 1)
- SMAD3 (SMAD family member 3)
- SPTBN1 (spectrin beta, non-erythrocytic 1)
- ITGA2 (integrin subunit alpha 2)
- CA12 (carbonic anhydrase 12)
- PLOD2 (procollagen-lysine,2-oxoglutarate 5-dioxygenase 2)
- FLNB (filamin B)
- FAM107B (family with sequence similarity 107 member B)
- AKAP12 (A-kinase anchoring protein 12)
- TM4SF1 (transmembrane 4 L six family member 1)
- VIM (vimentin)
- ASPH (aspartate beta-hydroxylase)
- PITPNC1 (phosphatidylinositol transfer protein cytoplasmic 1)
- MYH9 (myosin heavy chain 9)
- ATP1B1 (ATPase Na+/K+ transporting subunit beta 1)
- TNIP1 (TNFAIP3 interacting protein 1)
- ITGB1 (integrin subunit beta 1)
- PDE4D (phosphodiesterase 4D)
- AHNAK (AHNAK nucleoprotein)
- EFNA5 (ephrin A5)
- PLEC (plectin)
- NPM1 (nucleophosmin 1)
- LAMC2 (laminin subunit gamma 2)
- LOC112694756 (uncharaterized LOC112694756)
- EEF2 (eukaryotic translation elongation factor 2)
- ERRFI1 (ERBB receptor feedback inhibitor 1)
- ANXA2 (annexin A2)
- ACTG1 (actin gamma 1)
- ARHGAP26 (Rho GTPase activating protein 26)
- EGFR (epidermal growth factor receptor)
- GBE1 (1,4-alpha-glucan branching enzyme 1)
- CXCL5 (C-X-C motif chemokine ligand 5)
- TPT1 (tumor protein, translationally-controlled 1)
- LDHA (lactate dehydrogenase A)
- HSP90AB1 (heat shock protein 90 alpha family class B member 1)
- MYO10 (myosin X)
- MCL1 (MCL1 apoptosis regulator, BCL2 family member)
- IMMP2L (inner mitochondrial membrane peptidase subunit 2)
- DYNC1H1 (dynein cytoplasmic 1 heavy chain 1)
- BASP1 (brain abundant membrane attached signal protein 1)
- UBC (ubiquitin C)
- STAT1 (signal transducer and activator of transcription 1)
- TRIO (trio Rho guanine nucleotide exchange factor)
- SIPA1L3 (signal induced proliferation associated 1 like 3)
- EXT1 (exostosin glycosyltransferase 1)
- UACA (uveal autoantigen with coiled-coil domains and ankyrin repeats)
- ERO1A (endoplasmic reticulum oxidoreductase 1 alpha)
- SPATS2 (spermatogenesis associated serine rich 2)
- BACE2 (beta-secretase 2)
- PRELID2 (PRELI domain containing 2)
- GRB10 (growth factor receptor bound protein 10)
- MYOF (myoferlin)
- TXNRD1 (thioredoxin reductase 1)
- RPS2 (ribosomal protein S2)
- PDE10A (phosphodiesterase 10A)
- CD44 (CD44 molecule (IN blood group))
- DSCAM (DS cell adhesion molecule)
- MYO1E (myosin IE)
- AHNAK2 (AHNAK nucleoprotein 2)
- NEDD4 (NEDD4 E3 ubiquitin protein ligase)
- DCBLD2 (discoidin, CUB and LCCL domain containing 2)
- PGK1 (phosphoglycerate kinase 1)
- DDIT4 (DNA damage inducible transcript 4)
- SERPINB9 (serpin family B member 9)
- BNIP3L (BCL2 interacting protein 3 like)
- HIP1 (huntingtin interacting protein 1)
- FLNA (filamin A)
- RPL7 (ribosomal protein L7)
- EIF2AK2 (eukaryotic translation initiation factor 2 alpha kinase 2)
- SMYD3 (SET and MYND domain containing 3)
- NAP1L1 (nucleosome assembly protein 1 like 1)
- DGKD (diacylglycerol kinase delta)
- APP (amyloid beta precursor protein)
- SLC25A37 (solute carrier family 25 member 37)
- HIVEP2 (HIVEP zinc finger 2)
- SET (SET nuclear proto-oncogene)
- FA2H (fatty acid 2-hydroxylase)
- HSPA8 (heat shock protein family A (Hsp70) member 8)
- MSN (moesin)
- GPRC5A (G protein-coupled receptor class C group 5 member A)
- KLF7 (KLF transcription factor 7)
- ANXA4 (annexin A4)
- TMSB4X (thymosin beta 4 X-linked)
- BZW1 (basic leucine zipper and W2 domains 1)
- SHB (SH2 domain containing adaptor protein B)
- SQSTM1 (sequestosome 1)
- NGLY1 (N-glycanase 1)
- RPL37 (ribosomal protein L37)
- BTG1 (BTG anti-proliferation factor 1)
- SPAG9 (sperm associated antigen 9)
- PDE8A (phosphodiesterase 8A)
- FNDC3B (fibronectin type III domain containing 3B)
- NAV2 (neuron navigator 2)
- KLF6 (KLF transcription factor 6)
- IQGAP1 (IQ motif containing GTPase activating protein 1)
- RPS3 (ribosomal protein S3)
- NRIP1 (nuclear receptor interacting protein 1)
- SERPINB1 (serpin family B member 1)
- GRAMD1B (GRAM domain containing 1B)
- MACF1 (microtubule actin crosslinking factor 1)

Decreased expression (100):
FTH1, TMSB10, SERPINE1, IGFBP3, PHLDB2, RPS19, PFN1, MDM2, EGR1, P4HB, HMGA1, ZSWIM6, RPL35A, STRN3, LAMA5, USP3, ZCCHC7, MON2, HELZ, IGFBP4, ARIH1, RPS29, FOSB, USP15, FTL,
BSG, KCTD9, COXFA4L3, CLINT1, USP47, VMP1, QKI, NFAT5, AP1G1, MYADM, SLCO1B3-SLCO1B7, SOS2, RBPJ, MORF4L2, NF1, PSME4, RPLP2, SRGAP1, NABP1, NTN4, BLZF1, HNRNPC, SAP30BP, LGR4, SP100,
SLC7A11, PUM2, MUC5AC, NDEL1, RPL28, GOLGB1, UBAP1, TBK1, AKR1C2, PAK4, CYB5R3, PALLD, PGM3, ZFP36, YAF2, CDV3, NSMCE2, FOSL1, PPP1R9A, TMEM87A, TRIB1, PNPT1, SIK3, RHCG, TUBB,
AGO3, MAP1LC3B, RPLP1, SEC24A, UBE2H, RERE, ABLIM1, HM13, KDM6B, COG6, MAP2K4, BMS1, CRY1, PPDPF, FCHSD2, MTHFD2, CNOT1, STARD13, HNRNPD, NUS1, ATXN2L, EVI5, RSPO3, ATP6AP2, MMAB
